# Ralimetinib dimesylate_LoVo

Organism: Homo sapiens
Source: Harmonizome dataset Tahoe Therapeutics Tahoe 100M Perturbation Atlas
Set type: drug perturbation
Association: gene-drug perturbation associations by differential expression of gene following drug perturbation
Measurement: gene expression by RNA-seq

Ralimetinib dimesylate perturbation in LoVo cell line (Tahoe Therapeutics)

Increased expression (100):
PRELID2, RPS12, MDM2, PDE4D, HSP90AA1, RNF145, ATXN1, HSP90AB1, TMTC2, RPS17, PKP2, WWOX, PNISR, RPL37A, SPRED1, ITGA2, RAD51B, SMYD3, RFX3, ZNF292, SORL1, RPS3, VPS13C, CHD1, PARD3B,
SPTBN1, GBE1, EREG, CCSER1, MED13L, OGA, PTPN13, FRMD5, MLLT3, TAF15, ARHGAP29, PRAG1, SAMD5, DSCAM, ANTXR2, PSAT1, UGT1A6, ETV6, NEBL, DST, UACA, EXT1, RPL9, WWC1, SH3RF2,
TNFRSF10B, DENND4C, CDK19, SLC41A2, METTL15, KCNK1, ANK3, RPL17-C18orf32, RPS7, FHL2, RPL7, EIF4B, MYO6, LUC7L3, FAM13A, MBD5, GNGT1, MAST4, PTPRG, ASCC3, NFIB, ANP32B, TBK1, CCPG1, ANKRD12,
ABHD17C, HYOU1, YEATS2, FBXL17, FOXP1, BCKDHB, MBNL1, FAT1, TGFBR2, TBC1D5, RPL21, RPS2, PCM1, SATB2, ARL15, EFNA5, RBM33, ANO6, SPRED2, PPFIBP1, LARGE1, DERA, MNAT1, SREK1, MGAT5

Decreased expression (100):
GAPDH, CD55, FLNB, LMO7, ACTG1, MSI2, PABPC1, CALB1, THSD4, LGR5, EZR, GMDS, PPP3CA, UBE2H, GPRC5A, TPT1, EPS8, F3, ARIH1, OXSR1, PTPRR, PKM, P3H2, CTNNA1, ANXA2,
ACTN4, MPRIP, ITGA6, MYOF, RPLP1, SLCO1B3-SLCO1B7, IL1RAPL1, UBC, PTPRB, LOC112694756, AKAP13, FBXO11, ZCCHC7, PALLD, HSP90B1, POTEF, CYSTM1, SEC31A, GDF15, ZC3HAV1, TMSB10, DSPP, RPL35A, TBC1D8, HDLBP,
NAB1, TJP1, PIK3AP1, AOPEP, RPS23, CANX, HSPA5, KLF3, MYO1E, COBL, ETNK1, SLC38A2, RAB7A, LAMA4, RRBP1, NT5C2, MX1, AHNAK, RPL8, RPS13, PGK1, ANKRD17, ATP5F1B, CCNI, RPLP0,
SP100, KRT19, MYH14, TC2N, CLDN4, MAML2, PSD3, CATSPERB, LRRFIP1, ZFP36L2, HMGA1, CEACAM5, SPON1, S100A10, SH3D19, RPS6, INO80, RPL34, S100A6, PDLIM5, B4GALNT3, RPS11, TPM1, SERPINB5, EIF1
